BRD-K92571446_WZ-3105_MDAMB231_3_h_0.12_um
Homo sapiens, Harmonizome dataset LINCS L1000 CMAP Signatures of Differentially Expressed Genes for Small Molecules

Set type: small molecule perturbation
Association: gene-small molecule associations by differential expression of gene following small molecule perturbation
Measurement: gene expression by L1000 assay

Increased expression (45):
- 1060P11.3
- APOC1 (apolipoprotein C1)
- APOE (apolipoprotein E)
- ASNS (asparagine synthetase (glutamine-hydrolyzing))
- BBLN (bublin coiled coil protein)
- BCL2A1 (BCL2 related protein A1)
- CDH2 (cadherin 2)
- CHI3L1 (chitinase 3 like 1)
- CLEC7A (C-type lectin domain containing 7A)
- CSF2RB (colony stimulating factor 2 receptor subunit beta)
- CXADR (CXADR cell adhesion molecule)
- CXCL2 (C-X-C motif chemokine ligand 2)
- CYBA (cytochrome b-245 alpha chain)
- DEPTOR (DEP domain containing MTOR interacting protein)
- EIF5A (eukaryotic translation initiation factor 5A)
- FAS (Fas cell surface death receptor)
- HLA-DMB (major histocompatibility complex, class II, DM beta)
- HLA-DOB (major histocompatibility complex, class II, DO beta)
- IDO1 (indoleamine 2,3-dioxygenase 1)
- IL1B (interleukin 1 beta)
- ITM2A (integral membrane protein 2A)
- MDK (midkine)
- ME2 (malic enzyme 2)
- MMP12 (matrix metallopeptidase 12)
- MMP9 (matrix metallopeptidase 9)
- MT1M (metallothionein 1M)
- NARS1 (asparaginyl-tRNA synthetase 1)
- NLGN4X (neuroligin 4 X-linked)
- NMU (neuromedin U)
- NR4A1 (nuclear receptor subfamily 4 group A member 1)
- PON2 (paraoxonase 2)
- RASGRP1 (RAS guanyl releasing protein 1)
- RBP1 (retinol binding protein 1)
- RUBCNL (rubicon like autophagy enhancer)
- SEL1L3 (SEL1L family member 3)
- SNAP25 (synaptosome associated protein 25)
- ST6GALNAC2 (ST6 N-acetylgalactosaminide alpha-2,6-sialyltransferase 2)
- STXBP6 (syntaxin binding protein 6)
- TMT1A (thiol methyltransferase 1A)
- TRD (T cell receptor delta locus)
- TSPAN13 (tetraspanin 13)
- TWF1 (twinfilin actin binding protein 1)
- VAMP1 (vesicle associated membrane protein 1)
- VCAM1 (vascular cell adhesion molecule 1)
- ZNF589 (zinc finger protein 589)

Decreased expression (67):
NUP62, SERPINB2, DKK1, GNAI1, LDLR, BMP4, INAVA, KRT6B, FAF2, STK26, ZMIZ1, WEE1, KLHL21, FZD7, CD44, ALDH1A3, NRG1, TSC22D2, HMGA2, RIN2, EFEMP1, TFAP2B, SERTAD2, HMGCS1, CDC42EP3,
TPBG, FOSL1, PBX3, CDCA4, TNIP1, LPIN1, PDZK1IP1, DUSP6, ARL4C, GEM, TGFBR3, PHLDA1, CAST, MGP, NR3C1, ZFP36L2, CTSG, SPRY2, ADRB2, DUSP4, NFKBIA, AREG, TIPARP, GPRC5A, CCNF,
CYP1B1, SOX9, IGFBP6, IRS2, IGL, TM4SF1, JADE2, DNAJB1, DNMBP, SAV1, AFF1, MGLL, TFF1, DDIT4, S100A7, LMNA, SERPINB5
